MK-8353_SW 1088
Homo sapiens, Harmonizome dataset Tahoe Therapeutics Tahoe 100M Perturbation Atlas

MK-8353 perturbation in SW 1088 cell line (Tahoe Therapeutics)

Set type: drug perturbation
Association: gene-drug perturbation associations by differential expression of gene following drug perturbation
Measurement: gene expression by RNA-seq

Increased expression (100):
GAPDH, B2M, PDIA3, MT2A, CXCL8, ERRFI1, CALR, PRELID2, ARRDC3, NAMPT, AHNAK, LGALS1, ENO1, SERPINE1, P4HA1, NFAT5, FNDC3B, GBE1, MARCKS, ITGA2, PLOD2, HSPA5, FAM13A, AKAP9, IL6,
LRRFIP1, UBC, CSNK1A1, ATP2B1, LAMC1, CD44, CLEC1B, HSP90B1, SLC25A37, KCNMA1, SDC4, AGAP1, APLP2, IGFBP7, PTPRM, CANX, LDHA, FAM107B, CDK6, LGALS3, SRP54, TRA2A, DNAJC3, GOLGB1, MAP4K4,
BNIP3L, ITGB1, AHR, HYOU1, TNIP1, LMNA, PDIA6, ZC3HAV1, TOP2A, TPM3, UGCG, IL6ST, MARCHF6, PHLDA1, IRF1, BNIP3, ERC2, EFNA5, ITCH, RAB1A, STK10, ECE1, FBXL7, SPDYA, ANO6,
YWHAE, MKI67, HIVEP2, ARID4B, ESYT2, SMARCA5, FTH1, PTPN14, CDK19, NPM1, SLC5A3, EXT1, CALM2, FTO, TOP1, SQSTM1, ANLN, ITM2B, MYH9, VMP1, COPB1, HLA-B, RBM39, SF3B1, YBX1

Decreased expression (100):
- FN1 (fibronectin 1)
- TGFBI (transforming growth factor beta induced)
- SPARC (secreted protein acidic and cysteine rich)
- SERPINE2 (serpin family E member 2)
- COL6A3 (collagen type VI alpha 3 chain)
- TNS3 (tensin 3)
- VCL (vinculin)
- TFPI2 (tissue factor pathway inhibitor 2)
- TFPI (tissue factor pathway inhibitor)
- TMSB10 (thymosin beta 10)
- ZMYND8 (zinc finger MYND-type containing 8)
- TMEM158 (transmembrane protein 158)
- CALD1 (caldesmon 1)
- ZBTB20 (zinc finger and BTB domain containing 20)
- CPEB4 (cytoplasmic polyadenylation element binding protein 4)
- CYP1B1 (cytochrome P450 family 1 subfamily B member 1)
- IGFBP3 (insulin like growth factor binding protein 3)
- COL1A2 (collagen type I alpha 2 chain)
- FRMD4A (FERM domain containing 4A)
- KMT2C (lysine methyltransferase 2C)
- IARS1 (isoleucyl-tRNA synthetase 1)
- CEMIP (cell migration inducing hyaluronidase 1)
- DLG1 (discs large MAGUK scaffold protein 1)
- KCNE4 (potassium voltage-gated channel subfamily E regulatory subunit 4)
- NAV1 (neuron navigator 1)
- FUBP1 (far upstream element binding protein 1)
- S100A6 (S100 calcium binding protein A6)
- RPL9 (ribosomal protein L9)
- KAZN (kazrin, periplakin interacting protein)
- CAV1 (caveolin 1)
- RAD50 (RAD50 double strand break repair protein)
- F3 (coagulation factor III, tissue factor)
- IGFBP5 (insulin like growth factor binding protein 5)
- TENT5A (terminal nucleotidyltransferase 5A)
- MAP4 (microtubule associated protein 4)
- OXR1 (oxidation resistance 1)
- COL6A2 (collagen type VI alpha 2 chain)
- COL1A1 (collagen type I alpha 1 chain)
- UTRN (utrophin)
- UBQLN1 (ubiquilin 1)
- ELL2 (elongation factor for RNA polymerase II 2)
- FLNA (filamin A)
- CDK13 (cyclin dependent kinase 13)
- HIF1A (hypoxia inducible factor 1 subunit alpha)
- FBN1 (fibrillin 1)
- SS18L1 (SS18L1 subunit of BAF chromatin remodeling complex)
- TUBA1C (tubulin alpha 1c)
- PDZRN3 (PDZ domain containing ring finger 3)
- P4HA2 (prolyl 4-hydroxylase subunit alpha 2)
- SEC24D (SEC24 homolog D, COPII component)
- GRB10 (growth factor receptor bound protein 10)
- ARID5B (AT-rich interaction domain 5B)
- COL5A1 (collagen type V alpha 1 chain)
- PARP4 (poly(ADP-ribose) polymerase family member 4)
- B4GALT5 (beta-1,4-galactosyltransferase 5)
- N4BP1 (NEDD4 binding protein 1)
- HNRNPA3 (heterogeneous nuclear ribonucleoprotein A3)
- ZBTB38 (zinc finger and BTB domain containing 38)
- RPL12 (ribosomal protein L12)
- CDH13 (cadherin 13)
- HMGA2 (high mobility group AT-hook 2)
- BIRC6 (baculoviral IAP repeat containing 6)
- RNF145 (ring finger protein 145)
- TARS1 (threonyl-tRNA synthetase 1)
- GARS1 (glycyl-tRNA synthetase 1)
- YWHAG (tyrosine 3-monooxygenase/tryptophan 5-monooxygenase activation protein gamma)
- HSPB1 (heat shock protein family B (small) member 1)
- CAP1 (cyclase associated actin cytoskeleton regulatory protein 1)
- COL7A1 (collagen type VII alpha 1 chain)
- SIPA1L1 (signal induced proliferation associated 1 like 1)
- SIL1 (SIL1 nucleotide exchange factor)
- TUBB4B (tubulin beta 4B class IVb)
- GOSR1 (golgi SNAP receptor complex member 1)
- MTPN (myotrophin)
- N4BP2L2 (NEDD4 binding protein 2 like 2)
- RPL27A (ribosomal protein L27a)
- HDLBP (high density lipoprotein binding protein)
- PRRC2B (proline rich coiled-coil 2B)
- PAPSS2 (3'-phosphoadenosine 5'-phosphosulfate synthase 2)
- RAB10 (RAB10, member RAS oncogene family)
- STT3B (STT3 oligosaccharyltransferase complex catalytic subunit B)
- ROS1 (ROS proto-oncogene 1, receptor tyrosine kinase)
- AKR1B1 (aldo-keto reductase family 1 member B)
- SCMH1 (Scm polycomb group protein homolog 1)
- REV3L (REV3 like, DNA directed polymerase zeta catalytic subunit)
- ZFR (zinc finger RNA binding protein)
- RUNX2 (RUNX family transcription factor 2)
- SNRNP200 (small nuclear ribonucleoprotein U5 subunit 200)
- ANKRD17 (ankyrin repeat domain 17)
- PDIA5 (protein disulfide isomerase family A member 5)
- DDX17 (DEAD-box helicase 17)
- HNRNPH1 (heterogeneous nuclear ribonucleoprotein H1)
- LINGO2 (leucine rich repeat and Ig domain containing 2)
- DPYD (dihydropyrimidine dehydrogenase)
- PRKCA (protein kinase C alpha)
- TCF20 (transcription factor 20)
- RPS13 (ribosomal protein S13)
- SP100 (SP100 nuclear body protein)
- RPL34 (ribosomal protein L34)
- FNBP4 (formin binding protein 4)
